# LJP006 MCF7 24H-GDC-0941-3.33

Organism: Homo sapiens
Source: Enrichr library LINCS L1000 Chem Pert
Set type: genes differentially expressed after treatment with a drug or compound
Resource: https://clue.io/

Up-regulated or higher (57):
- CD44 (CD44 molecule (IN blood group))
- SULT1A1 (sulfotransferase family 1A member 1)
- FBN2 (fibrillin 2)
- TFPI2 (tissue factor pathway inhibitor 2)
- NEAT1 (nuclear paraspeckle assembly transcript 1)
- HMOX1 (heme oxygenase 1)
- SYBU (syntabulin)
- ZNF91 (zinc finger protein 91)
- GRN (granulin precursor)
- ZHX2 (zinc fingers and homeoboxes 2)
- ACKR3 (atypical chemokine receptor 3)
- FOXO4 (forkhead box O4)
- GATA3 (GATA binding protein 3)
- ST6GALNAC2 (ST6 N-acetylgalactosaminide alpha-2,6-sialyltransferase 2)
- WIPI1 (WD repeat domain, phosphoinositide interacting 1)
- SELENOP (selenoprotein P)
- POLR1D (RNA polymerase I and III subunit D)
- NOP53 (NOP53 ribosome biogenesis factor)
- NDRG1 (N-myc downstream regulated 1)
- CP (ceruloplasmin)
- UCP2 (uncoupling protein 2)
- PNRC1 (proline rich nuclear receptor coactivator 1)
- TXNIP (thioredoxin interacting protein)
- KCNMA1 (potassium calcium-activated channel subfamily M alpha 1)
- MT1F (metallothionein 1F)
- BTG1 (BTG anti-proliferation factor 1)
- NR3C1 (nuclear receptor subfamily 3 group C member 1)
- WDR45 (WD repeat domain 45)
- MGLL (monoglyceride lipase)
- DKK3 (dickkopf Wnt signaling pathway inhibitor 3)
- ERBB3 (erb-b2 receptor tyrosine kinase 3)
- TNFSF10 (TNF superfamily member 10)
- SNHG32 (small nucleolar RNA host gene 32)
- NPDC1 (neural proliferation, differentiation and control 1)
- MTMR11 (myotubularin related protein 11)
- SDCBP (syndecan binding protein)
- EIF4B (eukaryotic translation initiation factor 4B)
- TSC22D3 (TSC22 domain family member 3)
- TSC22D1 (TSC22 domain family member 1)
- IER5 (immediate early response 5)
- HBP1 (HMG-box transcription factor 1)
- PIK3IP1 (phosphoinositide-3-kinase interacting protein 1)
- GLUL (glutamate-ammonia ligase)
- EGR1 (early growth response 1)
- H2AC6 (H2A clustered histone 6)
- CD163 (CD163 molecule)
- EVL (Enah/Vasp-like)
- MT1X (metallothionein 1X)
- GPNMB (glycoprotein nmb)
- KLHL24 (kelch like family member 24)
- SH3BGRL (SH3 domain binding glutamate rich protein like)
- SAT1 (spermidine/spermine N1-acetyltransferase 1)
- IRS2 (insulin receptor substrate 2)
- BNIP3L (BCL2 interacting protein 3 like)
- RALGDS (ral guanine nucleotide dissociation stimulator)
- GRB7 (growth factor receptor bound protein 7)
- TBX3 (T-box transcription factor 3)

Down-regulated or lower (31):
- ZDHHC6 (zDHHC palmitoyltransferase 6)
- ACOT7 (acyl-CoA thioesterase 7)
- CDC6 (cell division cycle 6)
- MELK (maternal embryonic leucine zipper kinase)
- CD320 (CD320 molecule)
- MRTO4 (MRT4 homolog, ribosome maturation factor)
- PCNA (proliferating cell nuclear antigen)
- PGAM1 (phosphoglycerate mutase 1)
- PNP (purine nucleoside phosphorylase)
- CTPS1 (CTP synthase 1)
- ODC1 (ornithine decarboxylase 1)
- AK2 (adenylate kinase 2)
- KLHL21 (kelch like family member 21)
- PRPF4 (pre-mRNA splicing tri-snRNP complex factor PRPF4)
- ICMT (isoprenylcysteine carboxyl methyltransferase)
- GALE (UDP-galactose-4-epimerase)
- TSPAN8 (tetraspanin 8)
- SPP1 (secreted phosphoprotein 1)
- TUBA4A (tubulin alpha 4a)
- CDC25A (cell division cycle 25A)
- RANBP1 (RAN binding protein 1)
- UBE2S (ubiquitin conjugating enzyme E2 S)
- GINS2 (GINS complex subunit 2)
- NME1 (NME/NM23 nucleoside diphosphate kinase 1)
- ATF5 (activating transcription factor 5)
- FEN1 (flap structure-specific endonuclease 1)
- MCM10 (minichromosome maintenance 10 replication initiation factor)
- IMPA2 (inositol monophosphatase 2)
- MYBL2 (MYB proto-oncogene like 2)
- H2AX (H2A.X variant histone)
- CDC42 (cell division cycle 42)
